# MYB KD A549 HUMAN GSE85187 RNASEQ UP

Organism: Homo sapiens
Source: ChEA3 benchmark signatures
Content: genes that go up after a single transcription factor is knocked out, knocked down or overexpressed (GEO study)

Genes (192):
ACTR2, AHNAK, ALDH1A2, ANXA1, ANXA2, ARL6IP1, ARL8B, ATP5F1A, ATP5F1B, ATP5F1E, ATP5MC3, ATP5PB, ATP5PO, CALM2, CAPN2, CBX3, CCT6A, CCT8, CD164, CD24, CD46, CD63, CDC42, CDK1, CHCHD2,
CLIC1, CLTC, COX7B, COX7C, COXFA4, CREG1, CTSC, CYCS, DDX1, DLD, DYNLL1, EEF1A1, EIF1, EIF1AX, EIF3K, EIF4A1, EIF4H, EMP3, ENO1, EPRS1, FUS, GSTP1, GYPA, H1-2, H2AZ1,
H3-3A, H3-3B, HAT1, HBE1, HBG1, HBG2, HBZ, HIGD1A, HMGN2, HNRNPA1, HNRNPA3, HSP90AA1, HSP90B1, HSPA1B, HSPD1, IFITM1, KPNA2, KRT18, KRT8, LAPTM4B, LDHB, LGALS1, MAN1A1, MAPK1, MAT2A,
MATR3, MCL1, MDH1, METAP1, MLLT11, MMADHC, MORF4L1, MRFAP1, MT-CO1, MT-CYB, MT-ND4, MT-ND5, MT-ND6, MTPN, MYL6, NACA, NAP1L1, NCKAP1, NCOA4, NDUFA5, NPM1, NRDC, PPA1, PPIA, PPP2CA,
PRAME, PRDX1, PSMA1, PSMB1, PSMD14, RAN, RBBP4, RHAG, RPL10A, RPL14, RPL15, RPL17, RPL18, RPL19, RPL21, RPL23, RPL27, RPL3, RPL30, RPL31, RPL35, RPL35A, RPL36, RPL37A, RPL38,
RPL39, RPL4, RPL41, RPL5, RPL7, RPL7A, RPL8, RPL9, RPL9P8, RPLP0, RPLP1, RPLP2, RPS10, RPS13, RPS14, RPS15, RPS15A, RPS16, RPS18, RPS19, RPS21, RPS23, RPS24, RPS27, RPS27A,
RPS3A, RPS5, RPS7, RPS8, RPSA, RSL24D1, RTN4, SACK1A, SAMSN1, SDCBP, SKP1, SLC25A3, SLC25A5, SLC2A3, SPCS3, SQSTM1, SRGN, SRP9, SSR3, STARD7, STMN1, SVIP, TAL1, TCP1, TIMP1,
TMBIM6, TMSB4X, TOMM20, TOX4, TPI1, TPT1, TXN, UBA52, UBC, UHMK1, VCP, VDAC2, VIM, XPO1, YWHAG, YWHAQ, YWHAZ
